Organism: Homo sapiens
Source: Enrichr library Old CMAP
Set type: genes differentially expressed after treatment with a drug or compound
Resource: http://www.broadinstitute.org/cmap/

Up-regulated or higher (100):
ABHD3, ALDH3B1, ANAPC10, ASCL1, ATP6V0A1, BRF2, CACYBP, CAPN5, CCDC87, CCNG2, CCPG1, CCS, CD6, CDK5RAP2, CHORDC1, CLASP2, CLCN5, CREM, CSH2, CSRP2, CTTN, DELE1, DGCR11, DNAJA1, DNAJB1,
ENTPD4, FAAH, FKBP4, FKBP8, GAB2, GALNT14, GFOD1, GIMAP5, GNAI2, GPR37, HIBCH, HLA-G, HSP90AA1, HSPA1A, HSPA4L, HSPA6, HSPB7, HSPE1, HSPH1, HTR4, IL15RA, INTS15, KCNH4, KCNJ5, KIR2DS1,
L1CAM, LIG3, LOC100287927, LOC100291367, LTBP4, ME1, METAP2, MOK, MRPL44, NELL2, NPRL2, NRGN, NUDT4, OGT, PCDHB3, PGS1, PIGV, PLXNB1, PPID, PPIG, PRDM14, PSG1, PSG6, PSG7, PSMD5,
PSPH, RAB11B, RHOH, SEMA6B, SERPINH1, SIL1, SLC5A3, SLC6A3, SLC7A11, SLC8B1, SMPDL3A, SPN, STX2, TENT5C, TMEM161A, TSPAN32, TSPYL2, UBE4B, UBL3, UNC93B1, VAC14, WAS, WDR18, ZFR, ZNF839

Down-regulated or lower (100):
ALDH2, SLC28A1, ARHGAP12, PIP, HAND1, PRKCD, FOXI1, INSL4, GAST, PWP2, MYOC, ZNRF4, CBX8, MTRF1, COBL, TEDC2, MAP1S, WDR7, IRS4, PAGR1, FLJ11710, DEPTOR, HTRA2, CHRM4, CYP46A1,
CTSE, EPX, MYC, MRPL33, HPSE, PON3, PPA1, NPR3, ZBTB22, APOLD1, POM121L2, TMEM186, SURF2, TG, IL1RAPL2, CD70, OMG, DAGLA, TMEM242, EXOC3, ADAMTSL4, GMPPB, PHOX2B, POMT2, NES,
NMNAT2, TNFRSF13B, STAB2, FOXRED2, JMJD4, AMPD1, SNRNP35, SLC17A3, ESRP2, PDGFD, C21orf91, NXF2, CD83, SAG, DNAJC1, SPRR1B, HOXA4, EXOSC9, AEN, FSTL3, DAPP1, ETV7, FMO6P, SUN2, ZFP36,
PLA2G12A, EXOSC10, ADCYAP1R1, TMSB4Y, HHIPL2, CEP41, BCL2L2, COCH, TMEM176A, FAN1, GSTA4, SETD1A, LENEP, TNFSF8, HOXC4, AGMAT, TFB2M, EVPL, SLC36A1, ZNF134, SYTL2, ARSB, PAK3, RBMS3, KIR2DL5A

Set: monorden-489
